RABEP1
Homo sapiens, CM4AI KOLF21J CRISPRi Gene Perturbation Atlas, Harmonizome

Up-regulated genes (271):
FAM186A, CFAP144, CLDN5, CNBP, PRRT4, NUPR1, TDRD1, RSPH1, APOC2, SERPINB2, MYH13, TMEM200B, FBLN7, KRT17, FSHR, SPIN4, KDM5A, IFI35, KCNJ9, AMY1C, GMNC, EOMES, DNAJA4, AAR2, NANOS3,
AMZ1, GGN, GYPE, C2CD4B, PAX7, ALG6, WDR17, SCAF1, SMIM47, LRRC61, HCRTR1, OPALIN, TPH1, BNC1, C5AR2, LMOD1, C15orf62, RSPH6A, PHOSPHO1, DGCR6L, GBA3, GALK1, CDKN3, DEFB124, PITX3,
C10orf105, LRG1, UTF1, KCNMB2, PPP1R3A, LRRC3C, DPH5, PPEF1, CATSPER4, C1GALT1C1L, CFB, GRK7, ANKRD2, LKAAEAR1, RPL31, OR2A7, CIMIP3, FST, FBP2, ID3, RBMS2, OR52A5, CH25H, ITGA8, TMEM45B,
CLC, BDKRB2, NKD2, TEX12, PRR18, PATE2, TEX48, LY6G6D, TMTC3, RPP38, SEMA4F, CIST1, FAM237B, PAX9, TPPP, ABHD12, C20orf204, DCTN3, NEBL, ACTG1, CD82, SCN2A, SLC6A3, C2orf78, DRICH1,
IGIP, DYNLT3, LRRN4CL, THPO, CYP27B1, SMG8, BTNL9, TTC16, PRR20G, BTNL3, FNBP4, PLCXD3, SH3TC1, VWA5B2, METTL26, GREP1, CLDN14, TMEM35B, HBA1, HLA-DQB1, PARVG, ZFP64, NRSN2, NODAL, FUT3,
ARHGEF15, SQOR, AMDHD1, NOTUM, IL15RA, PTP4A1, TMEM259, EDARADD, ADAM33, PYHIN1, SLC22A1, ARMCX5-GPRASP2, POPDC2, CRHBP, TEDC1, TMOD2, IFIT2, UNC79, ADAMTSL5, ACY3, ALS2, GABRA4, C15orf40, PRDM1, GNPTAB,
MISP3, PAX6, SMLR1, STRADB, CA9, USP49, ALAS2, OR2A1, LHFPL2, MTHFS, TPTE2, NELL1, FOXB2, ZBED6, ZNF467, LONRF2, KCNV1, PTGS2, MYMK, SP140, NPIPB15, RAMAC, RASAL3, OR52N4, ERAP2,
FLNB, SLC23A3, RAD51AP1, P2RY13, UXT, TRPM1, NHERF2, STK17A, BFAR, FER1L6, ABCB6, TNRC6C, ACSS3, GOLGA8T, NDP, MT1E, CD9, TLR8, KRT86, TMEM106C, ZFP92, NKX6-2, TMEM117, GUCY2F, CXCR2,
LY86, SDSL, KAZALD1, ATG12, OR4M2, TTR, PSORS1C1, FETUB, DCST2, TMPRSS3, ITIH2, LPA, CDHR2, NFIX, H3C14, IL17F, PCDHGA11, C6orf58, TBC1D26, GPR35, PANO1, LRRC72, LGALS12, CEP120, PHF20L1,
LRP1B, GLT8D2, PXDC1, TEX53, ZNF81, PARP3, ASB17, PLAC8L1, HNF4A, UGT2A1, MOSMO, ZC3H11B, SULT6B1, ESPNL, UTS2R, CEP20, TIMD4, ATG4B, FKRP, DDX53, TLE7, PPP2R3B, JAKMIP2, LYSMD4, ZBTB17,
TRIM3, CIMIP4, POLR1A, CIROP, CNOT6L, SPINK13, NR1I3, NKPD1, RAD52, RFPL2, CA5A, ALPK2, SLC11A1, DNAAF19, NHERF4, LSG1, COX7B, SLC17A6, ADK, SMIM41, CATSPERZ
